USP42
Homo sapiens, CM4AI KOLF21J CRISPRi Gene Perturbation Atlas, Harmonizome

Up-regulated genes (233):
AWAT1, PTGER2, GJB3, FBXL18, VSX1, C9orf152, MAP2, SLC4A8, LEAP2, ASB5, ERAP2, CD163, POLG, KLRF1, NPFF, FAM240B, TTC16, KCNJ16, LMOD2, DIS3, TBPL2, RORC, UGT2A1, SCNN1A, ST3GAL3,
CD8A, MUC7, DNER, GPR151, DAW1, NRROS, UPK3BL2, BLNK, MROH5, C17orf107, FXN, PRG2, VCX, TBX22, GYPB, PLEKHG7, TYW1, SLC28A2, SH2D6, VWA3A, GTF2A1L, ARMCX5-GPRASP2, VPS18, LTB, WFDC9,
ASPHD2, ZNF705D, DEFB134, PRIM2, SIAH3, HSPA6, TNFSF15, OR14A2, MYO18B, TMPRSS11A, SPATA31G1, MESP1, DUSP8, HMX3, DNAH5, SEPTIN14, WNT8B, NDRG1, PMP2, ERAS, TMPRSS11F, RHCG, FUT3, ATP9B, HNF4A,
PAN3, ERH, H2AC1, RHOBTB1, TDRD12, HES4, MAS1, REELD1, TAF7L, SLC26A8, GAD2, SLC13A2, MSANTD1, ANKRD63, MMP13, DBF4B, TCP11, SMIM38, RIMBP3C, CDK19, PTGS2, CBR4, SYCP3, LCN10, ACKR2,
TH, ANKRD2, PPBP, HOPX, TRMT2B, TOPAZ1, MOS, ACTL10, FCHO2, GPAT3, TFEC, NRARP, KIAA1755, OLFML1, IP6K1, NPBWR1, CD274, FER, FNDC7, CORIN, DNAJB13, STAB1, GFRAL, WDR93, C11orf96,
COA5, SLC52A1, CLIC5, PTGER1, ZBTB16, APBB1IP, IFT52, TEX29, MBNL1, ASB12, GLYATL1B, NRGN, FAM167A, OTUD4, FAABTP, CCDC177, COL9A2, OLFM4, EMP1, WDFY3, PRPH2, TMEM191B, LY6K, PRRT1B, PRSS38,
LYL1, SIVA1, GCSAM, RNF224, DRC5, MYH13, CARMIL3, COL6A5, TPPP2, MAGEL2, FHOD3, XKR8, SH2D7, STAR, RBM22, UTP3, ISL1, CCL5, P2RX7, TCIM, RHEX, PMCH, PTGFR, GJC2, CEACAM20,
GRIPAP1, HDAC4, OTOF, ADRA2B, R3HDML, LINC02798, TCF21, MCCC1, CCNE2, GGT5, FAS, MS4A13, HTD2, COL4A3, HLF, FANCE, PTPN22, FLRT3, SETD2, NFS1, ITFG2, MAP3K19, GATD1, KIAA0040, RIF1,
RLBP1, VPS39, TGM1, MYOC, CLEC4G, SPATA31H1, KCNC2, LHX1, CPSF4L, NIPAL3, LYZL6, PARP3, TRIM55, ALDH18A1, JMJD6, CUL4B, SVEP1, SOST, PGGHG, IRAG2, CLEC7A, KIF12, CNDP1, NR1H4, U2AF1,
DICER1, CCP110, NHERF1, TMEM89, ARPC5, RUSC2, WNT3, CDSN
